# Retinoic acid 444795 mouse GSE1588 sample 3634

Organism: Mus musculus
Source: Enrichr library Drug Perturbations from GEO
Set type: genes differentially expressed after treatment with a drug or compound
Resource: http://www.ncbi.nlm.nih.gov/geo/

Up-regulated or higher (341):
Ndufs6 Rnf181 Top1 Nsa2 Naxe Vbp1 Eno3 Perp Prss23 Tnfaip8 Gcsh Rps17 Jarid2 Golm1 Slc7a5 Septin7 Gars1 Rpp25l Tpm1 Hoxa1 Ctps1 Fbl Hnrnpk Atp5f1a Ppa1
Atp6v0c Ybx3 Ndufv1 Zranb2 Osbpl5 Rpl6 Krt20 Uqcrc1 Hsp90b1 Cnih1 Arhgdia Tmed7 Noct Eef1a1 Cyb5r4 Psma4 Scd2 Tspo Schip1 Amot Rnasek Hspd1 Gpx3 Pawr Atf1
Mesd Foxg1 Eif4a2 Smad4 Eno1b Rbp1 Ghitm Id2 Rpl5 Dr1 Mdk Rpl37 Tspan9 Mt2 Ctnnb1 Fkbp4 Nop58 Thumpd3 Spsb1 Map2k5 Hoxb5 H3f3b H19 Pnp Nop56
Rhob Bax Prkar1a Ugdh Fam98a Nars1 Rsl1d1 Serpinh1 Pcyox1 Sec61a2 Npm1 Slc38a4 Ppp3r1 Amotl2 Cct8 Plat 4833439L19Rik Capns1 Gabarapl1 Ndufs2 Igfbp3 Nhp2 Lima1 Ddx39b Ccdc6
Azin1 Ptp4a1 Pcbp1 Krtcap2 Aldoa Actr3 Slc12a2 Arfgap2 Tomm70a Emp1 Sumo1 Fzd2 Mthfd2 Otud7b Crabp2 Rps3a1 Uqcrq Vamp8 Park7 Maea Edn1 Rrs1 Tmem234 Rpl18 Gm11847
Gm6570 Snrpd2 Isoc1 Tpt1 Pag1 Rpl41 Rbm17 Hoxa5 Odc1 Tmx2 Gas1 Dnajc2 Bin1 Tmsb4x Krt7 Cdca7l Prdx6 Glrx3 Etv2 Pmp22 Atp6v0e2 Foxc2 Nomo1 Cyc1 Dusp6
Gm14326 Peg3 Meox1 Rab5if Hsd17b12 Gdi1 Pdhb Rars1 Sfxn1 Bhlhe40 Pbx1 Prpf38a Anxa5 Csn3 Plscr1 Rbms1 Ca3 Sft2d1 Rpl10a Otud4 Gtf2b Ptpa Zfp105 Cox5b Mfge8
Capza2 Lmo4 Tsc22d1 Cul4a Rps26 Mrfap1 Cars1 Krt18 Wfs1 Gtpbp4 Pgam1 F11r Fam107b Psmc2 Errfi1 Rnf145 Slfn2 Exosc7 Rnf11 Ca2 Plpp3 Pabpc1 Gsk3a Srm Gja1
Aamp Eya2 Arf4 Nup107 Pdrg1 Sptssa Rasl11b Srsf5 Rrp1 Rplp0 Ppp1r18 Cd164 Hcfc1r1 Hmgb3 Rin2 Rplp1 Vps54 Marchf5 Bcat1 Eif3g Bsg Ppid Cct7 Prmt1 Ybx1
Atp6v1g1 Ostc Hif1a Lta4h Synpo Mrpl16 Dusp9 Fyttd1 Skic8 Stmn4 Larp1 Gapdh Fscn1 Rev3l Dnaja1 Csnk1a1 Shroom3 Psat1 Chordc1 Gm15772 Fabp5 Uqcrb Hnrnph3 Gas5 Dnttip2
St3gal5 Tiprl Nectin2 Cdkn2b Fkbp1a Ilk Eif5 Nucleolin Cpe Rps27a GM19286 Actn1 Hmgn1 Dnaaf10 Trnt1 Cdca7 Gfer Stub1 Adm Mapk6 Eif2s1 Txnrd1 Rdx Psmd7 Serp1
Basp1 Psmb3 Psmd13 Rhoc Drg1 Nes Nfe2l2 Ppdpf Kctd10 Gorasp2 Elovl5 Krt19 Egln1 Asns Tra2b Selenot Eif1a Mcl1 Rbm8a Dhrs3 Snhg1 Fbln1 Phf5a Ythdf1 Krt8
Atf4 Eif1b Anp32b Hspa5 Fap Hspa9 Tars1 Gadd45a Gnl3 Col7a1 Edem3 Plin2 Cyp26a1 Jund Akirin2 Fdx1 Plk2 Cxcl12 Fam120a Parl Dlg1 Gpx4 Atp5c1-ps Wars1 Ifrd1
Jtb Skap2 Timm23 Kpna3 Arg1 Psmb5 Ptgr1 Nudt1 Wdr45 Clu Pptc7 Golph3 Sprr1a Pnrc2 Ndufa5 Tln1

Down-regulated or lower (259):
Abracl Acta1 Acta2 Actb Actc1 Actg2 Acvr2b Ahnak Akr1a1 Alyref Anapc5 Anxa1 Anxa2 Ap2a2 Ap3d1 App Arl2bp Arpc2 Atp1b3 Atp6v0e Atp6v1b2 B2m Bdnf Bgn Bmp4
Brk1 Btg1 Btg2 Bud31 Calm1 Capzb Cbfb Ccn2 Ccnb2 Ccng2 Cd63 Cdc20 Cfl1 Chd4 Cited2 Clic4 Clk1 Cmtm7 Cnn2 Cnn3 Col1a2 Col4a1 Col4a2 Col5a2 Copa
Coro1c Cox7c Cpt1a Csnk1e Csnk1g2 Csrp2 Cst3 Cstb Ctdsp2 Ctnna1 Cyfip1 Ddah2 Ddb1 Ddx17 Dstn Dusp1 Dync1h1 Dynll1 Eif3m Emp3 Ewsr1 Ext1 Ezh2 Fabp7 Fah
Flnb Foxd1 Fth1 Gabarap Gap43 Rgs16 Gm11353 Gm4354 Gnai2 Gnai3 Gng5 Gpc3 Gsn H2ac6 H2az2 H3f3a Hdgf Hmox1 Hnrnpm Hspb2 Ier2 Igf1r Igf2 Igf2bp1 Igf2r
Igfbp2 Impdh2 Inhba Itgav Itm2a Jpt1 Kctd12 Kdelr1 Kdm3a Klf6 Lamp1 Lats2 Ldha Lgals1 Lims1 Litaf Lmna LOC674800 Maged1 Maged2 Marcks Mcam Mef2d Mfhas1 Mfsd1
Mllt3 Mmp14 Morf4l1 Myadm Myh7 Myh9 Myo1b Ndn Ndufb5 Nisch Nnat Nr2f1 Nrep Nrp1 Oga Ostf1 P4ha1 Pabpn1 Pcbp2 Pdia4 Pdia5 Pdk3 Pea15a Plp2 Postn
Ppib Ppp4c Prdx1 Prnp Prrx2 Prss12 Psma6 Psmb2 Psmb6 Psme4 Ptgis Ptov1 Ptpn1 Ptprf Ptx3 Qars1 Rack1 Ralb Ran Rasa3 Rbbp4 Rbfox2 Rbm3 Rflnb Rnf10
Rnf4 Rnh1 Rpl13 Rpl13a Rpl21 Rpl28 Rpl3 Rpl34 Rpl36 Rpl8 Rps15a Rps16-ps2 Rps18-ps6 Rps2 Rps23 Rps28 Rps3 Rps7 Rragc Rrbp1 S100a10 S100a11 S100a6 Saraf Sat1
Sbds Sec13 Serinc3 Serpinb2 Serpinb6a Serpine1 Sgce Slc20a1 Slc2a1 Smarcc1 Smim48 Snai2 Snd1 Socs2 Sox2 Sox4 Spata13 Sri Srsf2 Srsf9 Stk40 Stmn1 Taf9-ps Tagln Tcf12 Me1
Tcf7l1 Tgif1 Thbs1 Timp1 Timp3 Tmed2 Tmem43 Tmod3 Tnnt1 Tnnt2 Tnpo2 Tnpo3 Tpbg Tpi1 Tuba1a Tuba1b Tuba1c Tubb2a Tubb3 Tubb3-ps1 Tubb5 Tubb6 Txn1 Ubb Ube2r2
Usp34 Vcan Wbp1l Wdr1 Wdr81 Ywhag Zc3h11a Zwint

Study: GSE1588
